# Dapagliflozin ((2S)-1,2-propanediol, hydrate)_A498

Organism: Homo sapiens
Source: Harmonizome dataset Tahoe Therapeutics Tahoe 100M Perturbation Atlas
Set type: drug perturbation
Association: gene-drug perturbation associations by differential expression of gene following drug perturbation
Measurement: gene expression by RNA-seq

Dapagliflozin ((2S)-1,2-propanediol, hydrate) perturbation in A498 cell line (Tahoe Therapeutics)

Increased expression (100):
CSF1, CCL2, NAMPT, MYH9, ZFP36L1, SERPINE1, NRP2, SMAD3, NRIP1, ICAM1, CRIM1, CXCL8, NFE2L2, EXT1, VCAM1, APP, FNDC3B, DDIT4, SPTBN1, UGCG, SOD2, G0S2, HIPK2, DENND2B, TOP2A,
JAK1, ANKRD33B, ABCC1, TNFAIP2, PTPRJ, P3H2, CYP1B1, PCBP2, TGFB2, TXNRD1, IGFN1, TIPARP, GPRC5A, PALM2AKAP2, ATP1B1, PAX8, TNIP1, HSP90AB1, RNF220, PTBP3, YWHAQ, CADM1, COL4A1, ADAR, ABCC4,
RPL3, PPP1R15B, BHLHE40, ARL6IP1, B4GALT1, HIF1A, ATXN10, HYCC2, PLPP3, EGLN1, CKAP5, YWHAG, GLS2, MARCHF6, PALS2, ELF3, BIRC3, EML4, PLK2, ANKRD10, ARHGAP26, TNS3, STOX2, ADAM17, NFIB,
CREB3L2, ZMIZ1, SPIDR, PBX1, RIPK4, NCEH1, LYN, CXCL2, HNRNPA2B1, LRRFIP2, GPAT3, ANLN, GNA12, USP12, CCNL1, TNRC6A, ELOVL5, G3BP1, NFKBIA, ACO1, SQSTM1, ADM, ITGB1, RPS18, OSBPL3

Decreased expression (100):
- IGFBP3 (insulin like growth factor binding protein 3)
- VIM (vimentin)
- FRMD4A (FERM domain containing 4A)
- CD44 (CD44 molecule (IN blood group))
- HSP90B1 (heat shock protein 90 beta family member 1)
- KCNMA1 (potassium calcium-activated channel subfamily M alpha 1)
- NDRG1 (N-myc downstream regulated 1)
- GAPDH (glyceraldehyde-3-phosphate dehydrogenase)
- EHBP1 (EH domain binding protein 1)
- PDIA3 (protein disulfide isomerase family A member 3)
- CTSD (cathepsin D)
- CP (ceruloplasmin)
- SPARC (secreted protein acidic and cysteine rich)
- PLIN2 (perilipin 2)
- RPS6 (ribosomal protein S6)
- RND3 (Rho family GTPase 3)
- HLA-B (major histocompatibility complex, class I, B)
- HSPA5 (heat shock protein family A (Hsp70) member 5)
- DCBLD2 (discoidin, CUB and LCCL domain containing 2)
- TRAM1 (translocation associated membrane protein 1)
- ZSWIM6 (zinc finger SWIM-type containing 6)
- KIRREL3 (kirre like nephrin family adhesion molecule 3)
- TFPI2 (tissue factor pathway inhibitor 2)
- MAP1B (microtubule associated protein 1B)
- NAV2 (neuron navigator 2)
- ACTG1 (actin gamma 1)
- GOLGB1 (golgin B1)
- ARIH1 (ariadne RBR E3 ubiquitin protein ligase 1)
- BICD1 (BICD cargo adaptor 1)
- MRPS6 (mitochondrial ribosomal protein S6)
- FAM107B (family with sequence similarity 107 member B)
- SEC31A (SEC31 homolog A, COPII component)
- ARL4C (ARF like GTPase 4C)
- IQGAP1 (IQ motif containing GTPase activating protein 1)
- HERC4 (HECT and RLD domain containing E3 ubiquitin protein ligase 4)
- RAB7A (RAB7A, member RAS oncogene family)
- ITPR1 (inositol 1,4,5-trisphosphate receptor type 1)
- PDE4D (phosphodiesterase 4D)
- PABPC1 (poly(A) binding protein cytoplasmic 1)
- SP100 (SP100 nuclear body protein)
- AKAP9 (A-kinase anchoring protein 9)
- ALCAM (activated leukocyte cell adhesion molecule)
- HSPB1 (heat shock protein family B (small) member 1)
- AGAP1 (ArfGAP with GTPase domain, ankyrin repeat and PH domain 1)
- KPNB1 (karyopherin subunit beta 1)
- BNC2 (basonuclin zinc finger protein 2)
- ANXA4 (annexin A4)
- UBAP2 (ubiquitin associated protein 2)
- HM13 (histocompatibility minor 13)
- DST (dystonin)
- MYADM (myeloid associated differentiation marker)
- HDAC9 (histone deacetylase 9)
- TPM4 (tropomyosin 4)
- UBA6 (ubiquitin like modifier activating enzyme 6)
- MTDH (metadherin)
- PRKCA (protein kinase C alpha)
- TANC2 (tetratricopeptide repeat, ankyrin repeat and coiled-coil containing 2)
- P4HB (prolyl 4-hydroxylase subunit beta)
- MON2 (MON2 regulator of endosome-to-Golgi trafficking)
- IMMP2L (inner mitochondrial membrane peptidase subunit 2)
- BLZF1 (basic leucine zipper nuclear factor 1)
- RABGEF1 (RAB guanine nucleotide exchange factor 1)
- ZBTB20 (zinc finger and BTB domain containing 20)
- RPS8 (ribosomal protein S8)
- CANX (calnexin)
- EIF1 (eukaryotic translation initiation factor 1)
- EFNA5 (ephrin A5)
- TSHZ2 (teashirt zinc finger homeobox 2)
- CAV1 (caveolin 1)
- FRMD5 (FERM domain containing 5)
- UGGT2 (UDP-glucose glycoprotein glucosyltransferase 2)
- TAX1BP1 (Tax1 binding protein 1)
- ARPC2 (actin related protein 2/3 complex subunit 2)
- DPYSL3 (dihydropyrimidinase like 3)
- TPM1 (tropomyosin 1)
- TMSB10 (thymosin beta 10)
- RPL35A (ribosomal protein L35a)
- SCD (stearoyl-CoA desaturase)
- ZC3HAV1 (zinc finger CCCH-type containing, antiviral 1)
- GDI2 (GDP dissociation inhibitor 2)
- TTC3 (tetratricopeptide repeat domain 3)
- CDCP1 (CUB domain containing protein 1)
- RIGI (RNA sensor RIG-I)
- IARS1 (isoleucyl-tRNA synthetase 1)
- RB1 (RB transcriptional corepressor 1)
- ZCCHC7 (zinc finger CCHC-type containing 7)
- MKLN1 (muskelin 1)
- PFN1 (profilin 1)
- INTS6 (integrator complex subunit 6)
- IFI16 (interferon gamma inducible protein 16)
- CHCHD2 (coiled-coil-helix-coiled-coil-helix domain containing 2)
- PXDN (peroxidasin)
- TUBA1B (tubulin alpha 1b)
- ACTR2 (actin related protein 2)
- RPS6KA2 (ribosomal protein S6 kinase A2)
- CHD9 (chromodomain helicase DNA binding protein 9)
- OXR1 (oxidation resistance 1)
- TPT1 (tumor protein, translationally-controlled 1)
- CCND1 (cyclin D1)
- ABL2 (ABL proto-oncogene 2, non-receptor tyrosine kinase)
